Organism: Homo sapiens
Source: Harmonizome dataset CMAP Signatures of Differentially Expressed Genes for Small Molecules
Set type: small molecule perturbation
Association: gene-small molecule associations by differential expression of gene following small molecule perturbation
Measurement: gene expression by microarray

Increased expression (98):
ACOT11 ACOX3 ADGRE2 ADPRH ALDOB ARHGEF10 ASCL1 ATXN2L BCR BICC1 BICDL1 BMPR1B CACNA2D2 CCDC170 CCL8 CD7 CDHR5 CISH CIZ1 CLCN4 CPNE7 CREBZF DOC2A DSC1 EGLN3
EHD2 EMID1 FES FGF4 GLP1R GPC3 GRB7 GRM1 GRM4 HABP4 HAPLN1 HLA-DRB4 HOXD13 HSF1 INPP4A ITPKA KALRN KCNAB1 KCNJ1 KHDRBS1 KLHL22 LDLRAD4 MAFK MICAL2 MRC2
MTCP1 MYEF2 NCAM1 NCOR2 NME8 NNAT NOX1 NR0B1 NRG1 NRXN3 NTRK3 OMD PAX3 PDCD2 PIP5K1A PLXNB3 PRKCA PTGIS PTN RAB6A RAPGEFL1 RARRES1 RBMS3 RCN3 RET
RGS12 RMND5A SEMA5A SIGLEC1 SLC4A1 SLC6A6 SOCS3 SORBS2 SOS2 SOX10 SOX21 SPAG8 TAOK2 TBC1D30 TBKBP1 TCIM TLX2 TMPRSS4 TMT1A TRIM3 TSKS TUBA3C WWOX

Decreased expression (99):
RAI2, TMEM121, ADGRG2, HSPA1L, FBXW12, FIP1L1, TESK1, NRTN, FYCO1, SCIN, KPTN, PRR15L, SLC3A1, PICK1, PMCH, OPA3, ARHGEF10L, LYPD3, HSD17B8, RPGR, KHDRBS2, IER3IP1, BBS7, GRWD1, NAA80,
ST3GAL5, ISYNA1, CHRDL1, CYP2R1, H2AC18, MYL9, DENND4A, DDX6, SOBP, ZNF230, RNF2, CLN6, FKBP10, ZSCAN2, PRR14L, MMRN2, ZNF770, CASZ1, TM6SF1, CDH7, SLC25A10, MUC3B, NPM3, HOXA7, H2BC15,
TMSB15A, C1orf56, FBXL7, KDM8, H2AC17, AEN, C14orf93, TMEM212, ZC2HC1C, AGMAT, MSX1, RAB3A, SERGEF, GRAMD1C, MRPL41, DNAAF11, HNRNPA3P1, FRS3, PAIP2B, F8, ZNF442, TESPA1, RPL23AP32, ABHD18, DAGLA,
PCBP4, PARD6A, ZXDC, LSM14B, SPSB1, DDN, ZNF165, ZNF671, CEP131, PER3, TMC7, GMPR, ZNF480, SH3TC2, HSD17B14, ATAT1, ZC3H12A, LOC257152, STAG3L4, PRPH, GALNT14, P3H4, GID4, STK16

Gene set: diclofenamide-6686
